Organism: Rattus norvegicus
Source: Enrichr library TG GATES 2020
Set type: genes differentially expressed in rat or human cells and tissues after a compound
Resource: https://toxico.nibiohn.go.jp/english/

Genes (172):
Adh4, Ahctf1, Ahsp, Aimp1, Alas1, Alas2, Aldh1a1, ALDR5, Alox15, Als2cl, Ammecr1l, Angptl4, Apoa4, Arhgap11a, Arl6, Atp2b2, Aurka, Bfar, Bhlhe40, Bpgm, Bst2, Bub1, C2h4orf46, Cavin3, Ccdc167,
Ccdc66, Ccl21, Ccnb1, Ccnb2, Cd14, Cdkl5, Cenpf, Chd1l, Cimap1b, Cish, Cklf, Coro1a, Crebrf, Crem, Cxcl1, Cxcl9, Cyfip2, Cyp17a1, Cyp1a1, Cyp7a1, Dbr1, Ddit4, Dhrs7, Dph5, Ect2,
Lbp, Elovl6, Ephx1, Fads2, Fam149a, Fkbp5, Gpsm2, Gramd4, Gstm3, Gucy1b1, Hamp, Hbb-b1, Hdip1, Herpud1, Hnrnpa2b1, Hnrnpd, Hsd3b7, Hspa14, Htatip2, Hyls1, Hyou1, Icam1, Ier2, Ifnar2, Igf2bp3,
Il1rn, Il6r, Ip6k2, Irf2bp2, IRGM1, Kif20a, Klf15, Knstrn, L3hypdh, Cdk1, Ldhb, Lmnb1, Lmo7, LOC100912167, LOC102549203, Lox, Lpin1, Lpin2, Lrig3, Lyst, Macrod1, Mdc1, Miox, Mlc1, Nat8f5,
Nedd9, Net1, Nfil3, Nop58, Nr0b2, Nrip1, Nusap1, Odf2l, Onecut1, Pa2g4, Papss2, Pcp4l1, Pdpk1, Phlda3, Pkia, Pkp2, Pla2g12a, Plaa, Pmepa1, Ppara, Ppp2r2a, Prkab1, Proser2, Psmd1, Ptgis,
Rab11a, Rasgef1b, Rchy1, Rgs3, Rnf144b, Rpf2, Rpl7, Rrs1, Rsbn1, Rtp3, Sall1, Sbspon, Sesn2, Sfpq, Siah1, Siglecf, Slc22a25, Slc25a32, Slc35b1, Slc38a3, Smc2, Sowahb, Spc25, Spink1, Spring1,
Sri, Stac3, Stambpl1, Tars1, Tbl3, Timm8a1, Top2a, Tsc22d3, Tspo, U2af1, Ube2c, Ube2o, Ugt2b1, Ugt2b34l1, Usp2, Vgll4, Vps37b, Wsb1, Zeb2, Zfp354a, Zfp455l1, Zfp639

Set: 3d AZP
